Organism: Homo sapiens
Source: Enrichr library RummaGEO DrugPerturbations 2025
Set type: genes differentially expressed after treatment with a drug or compound
Resource: https://rummageo.com/

Up-regulated or higher (1280):
A4GALT, AASS, ABAT, ABCA12, ABCA2, ABCB10, ABCB6, ABCC1, ABCC2, ABCC3, ABCC4, ABCG2, ABHD12, ABHD13, ABHD2, ABHD3, ABHD4, ABI2, ABTB3, ACBD3, ACBD5, ACKR3, ACSL1, ACSL3, ACSS1,
ACTG1, ACTMAP, ADAM15, ADARB1, ADCY7, ADCY8, ADGRG6, ADI1, ADRB2, ADSS1, AEN, AFAP1, AFAP1L1, AGFG1, AGFG2, AGR2, AGTR1, AHCYL1, AHCYL2, AKR1B10, AKR1B15, AKR1C1, AKR1C2, AKR1C3, AKT1,
AKT3, ALCAM, ALDH18A1, ALDH2, ALDH3A1, ALDH3A2, ALDH3B1, ALS2CL, AMZ2, ANKEF1, ANKRD10, ANKRD22, ANKRD27, ANKRD40, ANKRD60, ANO5, ANXA2, ANXA8L1, APBB2, APBB3, APOL1, ARAP3, ARCN1, ARF1, ARF4,
ARFGAP3, ARFIP2, ARGLU1, ARHGAP17, ARHGAP32, ARHGEF1, ARHGEF10, ARHGEF7, ARID4B, ARL2BP, ARL5A, ARMCX3, ARRB2, ARRDC4, ARSG, ARV1, ATG12, ATG4B, ATL1, ATOH8, ATP11A, ATP2A2, ATP2A3, ATP5MC3, ATP5PD,
ATP6V0E2, ATP8B1, AVPI1, B3GNT3, B3GNT9, B4GALT5, BAIAP2L1, BANK1, BASP1, BCAM, BCAR3, BCAT2, BCKDHA, BCL2L11, BCL3, BCL6, BCL9L, BDNF, BIRC3, BIRC5, BIRC6, BLVRA, BLVRB, BPGM, BRD7,
BUB1, BUD23, C16orf86, C19orf12, C19orf33, C1orf115, C1orf116, C1orf198, C1orf21, C1orf35, C1QTNF1, C1R, C1S, C2orf68, C2orf72, C6orf132, CA12, CA8, CAB39, CACNA1H, CADPS2, CALM2, CALU, CAMK2D, CAMKK1,
CANT1, CANX, CAPN2, CAPN5, CAPNS1, CARD19, CARS2, CASP10, CASTOR2, CAVIN2, CBX2, CBX4, CCDC136, CCDC33, CCDC57, CCDC85C, CCNG1, CCNYL1, CCPG1, CCT7, CD22, CD40, CD59, CDA, CDC16,
CDC25B, CDC42EP3, CDC42EP4, CDC42SE2, CDC50A, CDH6, CDIPT, CDK14, CDK16, CDK2AP2, CDK5R2, CDKL5, CDPF1, CDR2L, CEACAM20, CEBPA, CEBPZOS, CEP20, CERK, CFB, CHAMP1, CHKA, CHPF2, CHST11, CHST3,
CHSY3, CIAO1, CIB1, CIB4, CIC, CIROZ, CLASP1, CLDN2, CLINT1, CLN8, CMAS, CMPK2, CNNM1, CNOT1, CNRIP1, COA6, COBLL1, COG1, COG6, COL16A1, COL4A3, COL4A5, COL4A6, COL5A2, COLEC11,
COPG1, COPS8, CORO2A, CORO7-PAM16, COX20, CPAP, CPEB4, CPED1, CPLX2, CPNE4, CREB3L2, CREB3L4, CREG1, CRIM1, CRISPLD1, CRYL1, CSF1, CSNK1A1, CSNK1D, CSRP1, CTNNA2, CTNND2, CTSB, CTSF, CTSH,
CTSS, CUEDC1, CUL4A, CXCL16, CXXC1, CXXC5, CYB5A, CYB5B, CYBC1, CYFIP1, CYFIP2, CYLD, CYP24A1, CYP2S1, CYP4F11, CYP4F12, CYP4F3, D2HGDH, DBI, DCAKD, DCTD, DCXR, DDR1, DDX46, DDX5,
DEDD2, DEGS1, DELE1, DENND11, DGKA, DGUOK, DHCR24, DHCR7, DHRS3, DHRS7, DIAPH1, DIAPH3, DIS3, DKK1, DLG5, DMBX1, DMPK, DMTN, DNAH10, DNAJC12, DNAJC3, DNPEP, DOCK3, DOCK9, DOK4,
DRD1, DSPP, DTYMK, DUSP5, DZIP1, EDN2, EEF1B2, EEIG1, EFEMP1, EFHD2, EFNB2, EFR3B, EGLN1, EGLN3, EHF, EIF2AK2, EIF2AK3, EIF3K, EIF4E2, EIF4G2, ELF3, ELL2, EML2, EMP1, EMP3,
ENDOV, ENO1, ENO3, EPAS1, EPB41L1, EPCAM, EPDR1, EPHX1, EPN1, EPS8, EPS8L2, EPS8L3, ERC2, ERCC5, ERLEC1, ERMP1, ESAM, ETFB, ETNK1, EVA1C, EXOC6B, EXOC8, EYA2, EYA4, F11R,
FA2H, FAF2, FAH, FAHD2B, FAM111A, FAM114A1, FAM168B, FAM177A1, FAM20B, FAN1, FASTK, FBXL17, FBXL3, FBXL7, FBXO22, FBXW11, FCGBP, FCGRT, FDXR, FGD1, FGF13, FGF5, FGFBP1, FIBCD1, FITM2,
FKBP1B, FLNB, FLOT1, FLRT2, FMN1, FN1, FOXA2, FOXQ1, FPGT-TNNI3K, FRMD3, FSTL4, FTL, FURIN, FUS, FXYD5, FZD2, FZD5, G3BP2, GAA, GABRB3, GABRE, GALK1, GALM, GALNT1, GALNT10,
GALNT15, GALNT5, GALNT9, GAPDH, GARRE1, GAS6, GATA6, GATM, GBE1, GCH1, GCLM, GFPT1, GFPT2, GFRA1, GFUS, GGPS1, GIGYF2, GLB1L2, GLCE, GLI2, GLIS2, GMNN, GMPPA, GNAL, GNB2,
GNG2, GNPDA1, GOLGA2, GOLGA3, GOLGA8N, GOLGA8T, GOLM2, GOLPH3, GOLT1B, GORASP2, GOSR2, GPAT3, GPC1, GPCPD1, GPD1, GPD2, GPKOW, GPR155, GPR162, GPR180, GPR37, GPR39, GPRC5A, GPRC5B, GPRIN3,
GPX2, GRAMD1A, GRAMD1B, GRB14, GRB2, GREB1, GRIN2B, GRIN2C, GRIN2D, GRIPAP1, GSK3A, GUCY1A2, GUK1, GULP1, H2BC12, H3-3B, HAGH, HARS1, HAS2, HBEGF, HDAC6, HERC1, HERPUD1, HEXIM1, HGD,
HHIPL2, HID1, HIF1A, HLA-C, HLA-E, HLA-F, HNRNPA3, HNRNPL, HNRNPUL1, HPCAL1, HPGD, HPSE, HR, HRH2, HSD17B10, HSD3B7, HSPA2, HSPB1, HSPB8, HTATIP2, HTR1D, HTRA1, HUWE1, ICA1, IDH1,
IDH3A, IER5, IFFO1, IFFO2, IFI16, IFIH1, IFNGR1, IFT27, IGFBP6, IGFL4, IL6R, ILRUN, IMPDH1, INAVA, INF2, INHBB, INPP1, INPP4A, INSIG1, INSL4, IP6K3, IPO5, IQGAP2, IQSEC2, IRF1,
IRF2BP2, IRF5, IRS1, IRS2, ISOC1, ITGA10, ITGA3, ITGAM, ITGAV, ITGAX, ITGB2, ITGB5, ITM2C, ITPK1, ITPR3, ITPRID2, ITPRIPL2, ITSN2, JADE2, JADE3, JUP, KANK1, KANSL1, KANSL3, KAT8,
KBTBD11, KCNAB2, KCNC4, KCNF1, KCNK1, KCNK3, KCNN4, KCNS3, KDELR1, KDELR2, KDELR3, KDM5C, KHDC4, KHK, KIAA0232, KIAA0319, KIAA0513, KIAA0930, KIF13A, KIF3C, KIF5A, KLF13, KLF5, KLF7, KLHL42,
KLRG2, KRT7, KRT8, KRT80, KYAT1, KYNU, LACTB, LAD1, LAMA4, LAMA5, LAMB3, LANCL1, LAPTM4A, LDLR, LEPROT, LETM1, LGALS3, LGALS3BP, LGALS8, LGR4, LIFR, LIMCH1, LITAF, LLGL2, LMAN1,
LMNA, LMNB2, LMO7, LMTK3, LOC102724428, LONP2, LONRF2, LPAR1, LPCAT1, LPGAT1, LPIN1, LPIN2, LPIN3, LRATD1, LRP5, LRP8, LRRC14, LRRC32, LRRC45, LRRC59, LRRK1, LTBP3, LTBP4, LUC7L3, LXN,
LY6E, LYPD1, LYST, MACIR, MACROH2A1, MAFG, MAGED1, MAGED2, MALL, MAN2A2, MAN2B1, MAN2C1, MANSC1, MAOA, MAP1B, MAP3K14, MAP3K20, MAP3K21, MAP3K6, MAP4K4, MARCHF4, MARVELD1, MAST2, MAT2A, MATN3,
MAVS, MBD4, MBNL1, MBNL2, MBOAT7, MCEE, MCFD2, MCOLN3, MCU, MEGF9, MEST, METAP2, METTL16, METTL5, MFF, MFGE8, MFSD6, MGAT5B, MGLL, MGST1, MILR1, MINDY2, MLEC, MLPH, MLXIP,
MMD, MMP7, MOB3B, MOGAT1, MPG, MPRIP, MRPL55, MRPS15, MRPS5, MSRB1, MST1R, MTARC2, MTSS2, MUC13, MUSK, MVP, MYADM, MYCBP2, MYO15B, MYO18A, MYO1E, MYO5C, MYOCD, MYOF, MYORG,
MYRF, MZT1, MZT2B, NALCN, NAMPT, NANS, NAV3, NBAS, NBR1, NCAPG, NCK1, NCOA3, NCOA7, NCOR2, NDEL1, NDFIP2, NDRG4, NDUFA10, NDUFA2, NDUFA3, NDUFAB1, NDUFB11, NECTIN2, NEDD9, NEGR1,
NFAT5, NFKBIA, NFKBIE, NGEF, NINJ1, NIPA1, NMRK1, NOMO2, NOTCH3, NPAS2, NPC2, NPEPL1, NPLOC4, NPRL3, NPY4R2, NQO1, NR0B1, NR1H2, NR3C1, NRCAM, NRP2, NSMF, NT5C2, NT5E, NTRK3,
NUAK1, NUCB1, NUDT11, NUDT16L1, NUDT19, NUP133, NUP160, OAS3, OBI1, OGDH, OLFM1, OPA3, OPLAH, OPN3, OSBPL10, OSBPL9, OTUD5, P2RY2, P2RY6, P4HA2, P4HB, PACSIN2, PAK4, PAPPA, PAPSS2,
PAQR5, PARD3B, PCCA, PCDH1, PCDHB16, PCDHGC3, PCGF5, PCID2, PCNX2, PCSK6, PCYOX1, PCYT1A, PCYT2, PDE4B, PDE4DIP, PDE7B, PDE8A, PDE8B, PDIA6, PDXDC1, PDZK1IP1, PEAR1, PELI2, PER2, PFDN1,
PGAP4, PGM3, PGRMC1, PGRMC2, PHF8, PHGDH, PHKA1, PHKB, PHLDA3, PIBF1, PID1, PIDD1, PILRB, PIM3, PINK1, PITPNM2, PITX1, PKD1, PKIA, PKP2, PKP3, PLA2G4A, PLAAT3, PLAAT4, PLAUR,
PLCD3, PLCE1, PLCG2, PLD3, PLEKHA6, PLEKHG3, PLEKHM3, PLIN4, PLOD2, PLP2, PLPP3, PLSCR4, PM20D1, PMM1, PNKD, PNPLA4, POF1B, POLDIP3, POLGARF, POLH, POLR2C, POLR2L, POU2AF3, POU4F1, PPARA,
PPFIBP2, PPIG, PPP1R13L, PPP1R14A, PPP4R3B, PRDM1, PRDX1, PREB, PREPL, PRG2, PRKCH, PRMT2IP, PROC, PRPF6, PRRC1, PRRG4, PRX, PSD4, PSMC4, PSMD8, PSME1, PSME4, PTGES, PTGFRN, PTGR1,
PTGS2, PTK2B, PTMS, PTPN18, PTPN6, PTPRH, PTPRM, PTPRU, PTTG1IP, PXYLP1, PYCR1, QPCTL, RAB10, RAB11A, RAB11FIP4, RAB15, RAB1A, RAB27A, RAB34, RAB3B, RAB40B, RAB8B, RABAC1, RAD9A, RAI14,
RALB, RAP1GAP2, RARRES1, RASA2, RASA4, RASSF4, RBCK1, RBFOX3, RBL2, RBM26, RBM3, RBM42, RBMS1, RBMS3, REV1, REXO2, RGL3, RGS3, RHEB, RHOBTB1, RHOQ, RIMKLA, RINL, RLIM, RNASEH1,
RNF145, RNF157, RNF187, RNF213, RNF217, RNF43, RNPEP, RNPEPL1, RPE, RPH3A, RPS27L, RPS6KB1, RRBP1, RSAD1, RTL5, RTN3, RTN4, RTN4RL2, RUNX1, RUSF1, S100A3, S100A4, S1PR3, SAMD11, SAMD9,
SAMD9L, SAPCD2, SAR1B, SCAF1, SCCPDH, SCD, SCLY, SCNN1A, SDC1, SDHB, SDK2, SEC14L1, SEC16A, SEC23IP, SEC24D, SEC61A1, SELENBP1, SELENOI, SELL, SEPTIN10, SEPTIN2, SEPTIN8, SEPTIN9, SERP1, SERPINB1,
SERPINB9, SERPINE1, SERPINH1, SERPINI1, SERTAD2, SESN3, SESTD1, SFXN5, SH2D2A, SH3BP5L, SH3D19, SH3PXD2A, SH3PXD2B, SHKBP1, SLC12A2, SLC16A3, SLC16A4, SLC16A5, SLC1A4, SLC1A5, SLC20A1, SLC25A2, SLC25A27, SLC26A11, SLC26A2,
SLC27A2, SLC27A6, SLC2A1, SLC30A3, SLC35A2, SLC35A4, SLC35C1, SLC35F3, SLC35F6, SLC37A1, SLC38A10, SLC39A7, SLC39A9, SLC45A4, SLC5A11, SLC6A9, SLC7A7, SLC8A1, SLC9A7, SLC9D1, SLCO2B1, SLCO3A1, SLFN5, SLIT2, SLIT3,
SLITRK5, SLX9, SMAD3, SMAD5, SMAD6, SMAD7, SMARCA2, SMC1A, SMIM14, SMIM29, SMOX, SMPD4, SMYD3, SMYD5, SNAP25, SNAP47, SNCG, SND1, SNORC, SNRNP200, SNRNP70, SNRPA1, SNX17, SOCS3, SOCS5,
SORBS3, SOX13, SOX21, SOX8, SP100, SP140L, SPAG9, SPAM1, SPATA13, SPATA20, SPDEF, SPINT2, SPTB, SPTBN4, SPTSSA, SQSTM1, SRC, SRGN, SRP68, SRPRA, SSBP1, SSR1, ST6GAL2, ST8SIA1, ST8SIA4,
STAG3, STARD4, STARD7, STBD1, STEAP1, STEAP2, STING1, STK16, STK17B, STK24, STK25, STMN3, STOM, STON2, STRA6, STX5, SULT1A1, SULT1A3, SURF4, SYMPK, SYNDIG1, SYNGR2, SYNJ2, SYNPO, SYNPO2,
SYT15, SYT9, SYVN1, TAC4, TACC2, TAF5L, TAF7, TALDO1, TANC2, TANK, TAOK3, TAPBP, TAPBPL, TARBP1, TBC1D14, TBC1D17, TBC1D2, TBC1D2B, TBC1D4, TBC1D8, TBCE, TBX3, TCEAL8, TCIRG1, TDP2,
TEAD1, TFDP1, TFE3, TGDS, TGFB1I1, TGFBI, TGM2, THRA, THRB, TIMM17B, TIMP1, TIMP2, TJP1, TK1, TKT, TLE5, TM4SF1, TM4SF4, TM9SF2, TMCO6, TMED9, TMEM106B, TMEM161B, TMEM164, TMEM185B,
TMEM214, TMEM38B, TMEM59L, TMEM87B, TMEM8B, TMEM92, TMEM98, TMOD1, TMOD3, TMTC4, TNFAIP2, TNFRSF1A, TNFSF15, TNIP1, TNNI1, TNPO1, TNS1, TNS2, TNS3, TNS4, TOB1, TOM1L2, TOMM20, TOMM40, TOR3A,
TOR4A, TOX2, TP53I11, TP53I3, TP63, TPBG, TPCN1, TPD52L1, TPGS1, TRAM2, TRAPPC9, TREX1, TRIM21, TRIM28, TRIM3, TRIM54, TRIM56, TRIM6-TRIM34, TRIML2, TRIOBP, TRPA1, TSKU, TSNAX, TSPAN12, TSPAN13,
TSPAN15, TSPAN7, TTC13, TTC7A, TTL, TUB, TUBGCP3, TUG1, TUSC1, TUT7, TWIST2, TXN2, TXNDC2, UBA1, UBAC2, UBE2H, UBE2L6, UBE2M, UBE3A, UBFD1, UBL3, UBL4A, UBR4, UFM1, UGDH,
UGGT2, UGT1A6, UGT1A9, UGT8, UNC13D, UNC5CL, UNK, UNKL, UPF3A, USO1, USP53, USPL1, UXS1, VANGL1, VGLL3, VPS26C, VSIR, WASF3, WDR33, WDR55, WDR62, WHRN, WIPF1, WIPI1, WNT7B,
WWC1, XBP1, XPNPEP3, YIF1B, YIPF5, YME1L1, YPEL3, YPEL5, YWHAG, YWHAQ, ZBED4, ZBED5, ZBTB38, ZBTB7B, ZC3H12A, ZCCHC24, ZDHHC4, ZFAND2A, ZFP14, ZMIZ1, ZMYND19, ZNF12, ZNF185, ZNF263, ZNF319,
ZNF488, ZNF512, ZNF672, ZNF787, ZSWIM6

Down-regulated or lower (1144):
MOGAT3, CNOT7, COL12A1, FGFR4, SORT1, SINHCAF, ZNF613, DPY19L1, PRPF38B, SUZ12, NUDT5, RIMS2, MRPL15, BTBD10, VIM, DNMT3B, HEXA, TRABD2B, ZNF160, DNAJB1, RAD21, SGO1, PUS7, NR2C2AP, CENPF,
MARCKSL1, WAC, PAICS, MSANTD3, CNN3, LARP4B, REX1BD, APBB1IP, EFCAB10, SEMA3F, SHPRH, GLS2, TRDMT1, DSCAML1, CSDC2, TACC1, DSE, GDI2, SMARCE1, ZDHHC20, IGFBP1, PDK4, RIN3, ZYG11B, LETMD1,
LSAMP, PLCXD1, KLHL18, KRTAP11-1, NF1, TCF7L1, SLC12A6, NPTN, BCAT1, NUP210, MCM10, DDHD2, ARK2C, RBL1, STK32B, CSGALNACT1, TPPP, INA, ALPK2, BLMH, CDK2, PTGS1, UNG, PLCB4, GLB1,
GNPDA1, ZNF569, GNS, IGFBP7, CEP135, DACT2, DPP4, SEPHS1, ARHGAP21, EPN2, PCSK5, TARS1, GNAI1, MEX3A, NFASC, ZNF585A, NR2C2, EPHA5, PHLDA1, NTNG2, BMP6, CUL4B, GAL3ST1, KIF5C, MACF1,
NACC1, DENND5B, LPCAT4, B4GALNT1, PNMA2, PRMT5, CHD6, HACD1, COMMD3, SEMA6C, FTH1, APOC1, APLP1, ARPC4-TTLL3, UNC5C, SMARCC1, ADCY9, MRM1, DCDC2, CACNB1, F2R, ZNF703, PLXNA3, TUT4, CD99L2,
BTG1, PPP3CA, CXADR, SLC34A3, SIK2, CEP162, BICC1, RSF1, BAG4, PPARG, FAM107B, CCNB1, MCMBP, PTPN1, RPSA, MLLT3, UBA52, PPP2R3B, ADGRB1, THUMPD3, ZBTB4, ZNF573, TIMELESS, GRIK5, ZNF300,
SMARCA5, CAMK2N1, LOXL2, SATB1, SLC16A2, RPL15, FXYD2, SKA3, GLIPR1, PPIP5K1, ADPRM, SLC25A3, OSBPL8, GATAD2A, ZCCHC14, DMTF1, KLHDC3, MKI67, KIAA1549L, ZNF717, SF3A2, EREG, GOLM1, ABCB1, CNTNAP1,
ATP6V0A4, ZNF383, FUZ, LIF, PRMT3, PARPBP, GGT5, ADAMTS14, CCL2, MEX3D, SHISA2, CFAP221, LMF2, VPS37A, ACLY, ARHGAP26, HCFC1R1, TUBB6, GLMN, RIMS4, ATP6V1B2, HHAT, CD70, HMOX1, SFTPA2,
CFAP20DC, UGT1A7, ABI1, CIB2, SLF2, PNMA6A, SLC25A6, GOLGA4, DARS2, HOMER1, SYNC, PEG10, C3, NCOA5, EIF1AY, RFLNB, SPOCK1, ZNF432, CCDC50, SLC4A7, CREB5, TGFBR2, KLHL4, TMEM178B, NEO1,
PKDCC, GSR, WASHC5, EPC1, MSI1, SLC1A3, CRIP2, CXCL5, SIN3B, KHSRP, RUMY1, MYBBP1A, SALL2, RFC3, UCK2, ZFHX2, CCDC80, IVNS1ABP, PLPPR3, FLCN, THAP10, MTG1, NOLC1, FAM171A1, FGF12,
PDE1C, ANXA1, PIP4K2A, COLGALT1, CPA4, ATP5F1C, DEPDC1B, SYNRG, IL31RA, TIPIN, KIN, NCSTN, C19orf25, IGF2, ZNF117, FARP1, GPC4, ADCY1, NCOA6, CHCHD10, GNG12, UBE2C, EPHB4, FAT4, TBC1D5,
SPNS1, STT3B, ZBTB18, HOXA3, PCGF2, NAP1L1, FOCAD, IPO7, ETV1, LASP1, PALM2AKAP2, FGFR1, MUC16, EIF2D, RPL22L1, ZNF274, TAF3, ACSL5, PRICKLE2, SHMT2, ITGB4, EIF1, AUTS2, IL4R, TMPO,
PRKDC, CDC42EP1, CORO6, CCNY, WDR35, TRUB1, UBE2E2, TPR, SLC17A3, NSD2, TLE1, GIT1, SUSD1, TGFA, GORASP1, NT5DC3, MFHAS1, EIF4EBP1, KLF6, CSPP1, MCRIP1, VSX1, FRMD6, NRXN3, PWWP3A,
RIPK2, ERP29, FKBP4, ZMAT1, DDX3Y, PCDH7, HLA-DMB, STMN1, FNDC5, RNF182, LEPROT, SULT1C4, SYT6, EPHB6, RRP12, PFKP, PAQR9, ATRNL1, MAPT, PLPP4, TBL1X, SYCP2, PNMA8A, NDC1, SLC43A2,
NKD1, SFRP1, SYTL3, TNIK, SYTL4, RAPGEF5, RREB1, DPYSL3, MACROH2A2, SYT12, HDAC10, ENTREP2, ZNF331, PHLDB1, PALD1, PLCG1, USP6NL, LOXL4, PLCXD3, HIPK1, AFF3, NXF1, ELP3, ANKRD30A, C6orf141,
THNSL1, MYLK, AXIN2, CBX5, NONO, CCBE1, STAU1, APEX1, PHLDB2, FZR1, FAM32A, PPM1H, ZNF605, ADGRL2, SMPX, RNF215, FPR2, WDR37, CCNG2, CYP3A5, PALMD, SDK1, RAPGEFL1, MOK, LRRC74B,
RUNX3, VASH1, CNTN1, SGK1, INTS13, TADA2A, TBX1, SLC6A16, CKLF, AP3M2, PSME3, IMPDH2, BAMBI, SIPA1L2, ANTXR1, BFSP1, EEF1G, COL4A2, SLC2A3, NLGN2, EXTL3, FGA, HAS3, CELSR1, RAD17,
CPE, SLC44A3, PADI2, SPIRE1, OTUB2, DLGAP3, EVA1A, ARHGAP29, ARHGAP12, HSP90AB1, SVIL, FAM110B, NKAIN3, SDHA, LRATD2, DAPK1, TMEM131L, PRPF18, KBTBD2, DDX52, EEF2, VGLL4, HNF1B, PABPC1, CEMIP,
IGFN1, CCAR2, SIRPA, UPF2, PFAS, HOOK1, DPYD, GOLGA7, KCTD12, MAP1LC3A, PDE4A, MTPAP, ERRFI1, HSDL2, SGPL1, IGF2R, MYH9, FLII, RASAL2, NOP10, SAMD4A, DOCK11, CAMK1D, NSA2, PDGFC,
TUBB, LFNG, NAPRT, BCAR1, LMNB2, MRPL13, CCT2, FAT1, CISD3, GABARAPL1, BRF2, SH3RF2, EIF3C, GEMIN4, ATP11C, RIOX1, KIF5B, ENC1, PHF6, SH2B2, STARD8, DBN1, POMK, IER3, ESPL1,
KIRREL1, ACD, NNMT, PTH1R, FANCD2, MOSPD1, PTPRS, AP3B1, QTRT2, TMEM9, CDK19, RCOR2, CENPH, UTY, ZNF566, AQP3, MYRIP, CHMP7, XPOT, PLIN4, DEGS2, GALNT17, ZNF107, BEGAIN, ZBED1,
PPP6R2, FGFR2, KRI1, PLCH1, NLE1, MAK16, RPL19, CLASP2, MED12, COMMD3-BMI1, NPPC, AKIRIN2, NMT2, NPC1, ARL8B, TENM3, UHRF1, CARD10, NOA1, EEF1A2, DCBLD2, PLCB3, APLP2, ILF3, SHC3,
ZNF260, THSD7A, DNASE2, MTA2, TNPO2, PDE10A, SF3B3, SH2B3, CXCL1, MITF, AHR, MUC5B, FERMT1, POGK, ARIH1, DSC3, MMP17, TIMP4, IGSF3, RAB29, MUTYH, PDE3A, EZH1, MFSD12, CHGB,
TRIP13, HMGA1, SOX12, KLF11, ORMDL3, SEMA6B, PTBP2, IKZF2, TUBAL3, UPK3B, FYN, MINDY3, ATG101, DYNC1H1, TMEM151A, ASB13, KSR1, LRRFIP2, TSPAN5, PRKCSH, CMTM3, GRSF1, SLC7A1, GCNT1, CREM,
ST3GAL1, CADPS2, RAP1B, BRD1, RASEF, TSC22D1, ADAM9, CRTAP, HIP1R, ZNF502, MAP3K1, TUBB3, FBLN1, MSL1, TUBB4A, RPS3A, BNIP3L, ATN1, VPS33A, ATP1B1, PDE3B, MGAM, PTPN13, RFX5, SPAG1,
DDAH2, PDCD11, STAT1, RBMX, SCN9A, USP9Y, MMP24, PIKFYVE, PALM, ZBED2, STAM, C5, ZNF606, PSPC1, RASSF10, FANCC, F2RL1, FOSL2, FOXP1, KAT2B, BCO1, PAFAH2, CCND3, PBDC1, RRM1,
HORMAD1, BMERB1, PGPEP1, CNKSR3, HPD, NFIX, ZNF770, RPL5, HMCN1, MDC1, TMEM255A, ZSCAN30, CHAC1, TSPYL5, IGFBP3, RSU1, SLC27A4, LAMC1, SBF1, ECEL1, FOXL1, PFKFB3, AP2B1, PYGL, CACNA2D3,
DPEP3, EGR1, MMP16, KCNQ2, OXSR1, PINX1, MAGEA6, DHX34, CSTA, ZNF853, TNFRSF21, TCF7L2, NUP98, DKC1, KDM5B, COL20A1, RPL3, RBP4, SLC22A23, DHX36, FERMT2, ALDH1L2, MIS18BP1, TNFAIP6, RAB39A,
PICALM, OLFM2, HNRNPH2, KCNK2, HIPK2, ENTPD4, ARHGEF40, ETV5, ZEB1, ZNRF3, ZNF827, CTTNBP2, DUSP6, MED14, NEDD4L, NR2F2, CD44, SUMF1, BNC2, TAF15, PIP4K2B, MYO19, CDC123, C12orf75, PAX2,
PLXNB2, FSD1, SULF2, RBBP9, TSR1, SLC17A1, MALT1, ILF2, IKBKB, DUSP16, POLRMT, GET3, ZFTA, SOX4, SMC4, VAV3, SH3GL1, SH3BP5, POLR1E, CDC37, TGIF2, SYNCRIP, GALNT15, EIF3E, BMP2,
BMP7, MCM5, MLLT1, COTL1, WRN, RPL32, SEPTIN7, PADI3, GINS4, SLC2A13, SRPX, COL18A1, LRRK2, DNM1, HAVCR1, SFMBT2, SLC25A23, ZFP36L1, ENTHD1, NECTIN1, PTGER2, AKAP17A, GDF15, NETO1, ANKRD52,
NTM, ZBTB7C, FARSA, SERPINF1, OPRL1, ADSL, RABL2B, ASMTL, ZNF362, CD38, CYP51A1, PTPN11, GRAMD2B, TOP2B, LARGE1, NRP1, OPTN, ZNF462, DIP2C, GGT1, EPHA6, RNASE3, CDC20, MEX3B, IGFBP4,
GRID2, CLDN1, SLC38A1, RASSF8, STAT4, EXTL2, GLIS3, PITX2, HCFC1, RAB18, NIBAN1, SUMF2, KCNMA1, ADPGK, TSPAN6, GPR108, TUBA1A, UGCG, NEU4, FBXL20, IL17RD, RFX3, ATP13A3, CTXN1, RASSF2,
KIRREL3, PRICKLE1, CITED4, AKAP5, MAPK11, SCAMP5, SUSD5, CNN2, MMP2, ZMYND11, CARMIL1, EDAR, BRCA1, TBC1D9, TP53BP1, STAT5B, MTHFD1, AGPAT5, ZFP90, ZNF503, NFIB, CBX6, MLLT10, CARM1, XPO7,
TAGLN, CYP1B1, NXN, WLS, FBXW9, COL5A1, NR2F1, MUC1, ARL4C, RNF150, VMP1, SDSL, UPK1B, THOC5, RUNX2, NSUN6, PSMB4, RCL1, DZIP3, TCF7, HOOK3, ITPR2, UHMK1, DHRS11, CLVS1,
NUCKS1, SGCD, DLC1, PDGFD, ADAMTS9, PDSS1, ZNF708, CRISPLD2, LMCD1, HECTD2, LRP12, CCDC198, FANCG, RAB36, FBH1, ADAM12, MBD6, CACNG4, NCKAP5L, GBA1, PPP2R2A, HSPA8, EVL, FMNL3, UCP2,
BTBD3, EVC, CASZ1, LLGL1, COCH, WIPF2, GTF2H3, TXNDC5, RAI1, PUM3, LRRC75B, TASOR2, TMEM240, GATA4, RASGRF2, THBS1, GPAT4, MYC, SUPT16H, WDR48, FAM168A, GTF3C4, TFAP2A, SACK1D, ITPR1,
DGAT2, PARP11, DMKN, TRIM9, TNRC18, ADORA2B, NFKBIZ, LAMP2, GTPBP4, SKIDA1, NEFL, NAV2, AFAP1L2, PPP1R9A, RPL6, PDZD8, SF3A3, VCAN, AMMECR1, PRAG1, SYNE2, AKAP12, GLI3, AREG, BRK1,
KLHL24, NIPSNAP1, SCO2, WNT5B, GLDC, ANKS1B, ZNF266, RNF19A, OLFML3, POLI, IFT52, ATP23, RFC5, GALNT14, TMEM245, AIF1L, DYNLT1, HOXB9, KIAA1217, SUV39H2, PLEKHG4B, MCM7, COPRS, SRGAP2, PARD3,
ZNF84, PCDHB5, PTPN14, SET, CUL2, CCDC138, HS3ST3B1, THSD4, PHYH, AARS1, FST, SDC2, SH2D4A, HMX3, DNMT1, PITRM1, ARL5B, RFTN1, ARID5B, AMOTL1, PPP4R2, JCAD, ITGB1, IQSEC1, BCL2,
SHMT1, CD24, CDCP1, EDEM1, CLIC4, CHORDC1, ZNF207, ANP32E, RTL6, PYROXD2, SUPT6H, FOXC2, NSD3, CTSA, TMEM187, PHF12, UBQLN4, TFPI2, DHX9, FNDC10, PLPPR1, DCAF6, DHTKD1, ZFY, SNPH,
VAT1, RBM20, IGF1R, TEX15, XK, ADD2, H3-3B, TMEM132A, CADM1, PRKCA, LBR, KIF12, FGL1, ATP13A1, HMG20B, SBF2, SMARCA1, BEND7, CD99, MYH10, SEPTIN6, HAUS6, ZNF599, ZNF558, PMEPA1,
RPS4Y1, SMIM44, CLUH, PTPRG, ABLIM1, C1D, PCDH9, PTPRE, SPECC1, FRMD4B, IARS1, UBP1, SLC44A2, EIF4B, ZNF839, TULP4, TRPS1, EID1, FAM133A, PCM1, ZFX, GLIS1, PARP6, TASOR, SLCO5A1,
WNT5A, VLDLR, MSRB2, MRFAP1L1, DCLRE1C, TMEM221, DUT, FKBP8, TRMT61A, RBM17, ACP2, NCS1, NUAK2, COL4A1, ZMYM2, RINT1, CACNA1D, ERCC6L, DOT1L, TSPAN14, TICRR, ACVR1B, FRMD4A, NR1D2, ZBTB37,
SP8, ERLIN2, TAOK1, ZYG11A, EDIL3, RAB43, CCN2, UTP20, ZNF608, TNNC1, KDM5D, NOP56, MLLT6, HMGB3, ZSCAN18, GJA1, ZNF121, CHD3, NR5A2, ZNF358, AAK1, SSH2, B3GALT5, KCNH3, AHCY,
FLRT3, SLC6A6, CCDC144A, IGFBPL1, SGK3, NAA40, VHL, VDAC3, ABHD14B, USP22, TNFRSF10B, WSB1, RPS10, NUPR1, TOP2A, MECOM, CTHRC1, MLH1, NAA16

Gene set: GSE146982 4 V 6 METFORMIN HUMAN
Study: GSE146982
